# LJP009 A549 24H-GW-5074-10

Organism: Homo sapiens
Source: Enrichr library LINCS L1000 Chem Pert
Set type: genes differentially expressed after treatment with a drug or compound
Resource: https://clue.io/

Up-regulated or higher (4):
- SYT1 (synaptotagmin 1)
- RND3 (Rho family GTPase 3)
- STC1 (stanniocalcin 1)
- GEM (GTP binding protein overexpressed in skeletal muscle)

Down-regulated or lower (7):
- DUSP6 (dual specificity phosphatase 6)
- GATM (glycine amidinotransferase)
- ITM2A (integral membrane protein 2A)
- MEF2C (myocyte enhancer factor 2C)
- NPR3 (natriuretic peptide receptor 3)
- SERPINE2 (serpin family E member 2)
- SLC2A3 (solute carrier family 2 member 3)
